ZNF628
Homo sapiens, Harmonizome dataset CM4AI KOLF21J CRISPRi Gene Perturbation Atlas

zinc finger protein 628. Zinc finger proteins (ZNFs), which bind nucleic acids, perform many key functions, the most important of which is regulating transcription. See ZNF91 (MIM 603971) for general information on ZNFs.[supplied by OMIM, Mar 2008] (NCBI Entrez Gene Database, 89887)

Set type: gene perturbation
Association: gene-gene perturbation associations by differential expression of gene A following perturbation of gene B
Measurement: gene expression by RNA-seq

Increased expression (246):
ATP13A5 SPAM1 PRSS41 PCDHB8 DGAT2L6 RIMBP2 PEAR1 SH2D6 DUSP10 UCP3 PDE7B IZUMO3 SLC26A9 AKAP14 RS1 OR2A25 CYP26C1 TBX22 NTRK1 IGFBPL1 SPOCK2 LAX1 SLC5A8 SLC5A1 PAX2
PAX5 ARHGAP36 MLNR GNG13 COL15A1 BHMT2 IL2RA TSHZ1 MPP4 ITIH2 PRR29 SPAG6 TDRD9 OXTR TCAF2 MSC SLC30A4 MUSK OPRL1 PBOV1 FSD2 SLC23A3 PECAM1 C11orf86 CA6
NR4A3 TEX53 MCHR1 LTB4R2 CLDN16 SPI1 PDF C20orf203 IFIT1B PROZ MIOX ZNF441 SAPCD1 PCDHGA9 SQOR PPIAP39 SPMIP3 LHFPL7 ARMH2 DEFB131B VXN SPATA46 CLXN GGTA1 GPAT3
ARMCX5-GPRASP2 FAM228A F5 TBX5 APOBEC4 AWAT1 SIM2 MSX2 SLC22A25 CLIP4 ERVFRD-1 CLDN9 ZNF280A KLRF1 C1QL3 SLC12A3 PRDM7 DYNAP SOAT2 PRG4 ASIC4 ARMC12 FGFBP1 OR2D2 PRR4
NPFF C5orf52 ADGRF4 NTSR1 KIF4B HSPB9 PRR35 LRRC18 RORC PLA2G4E FSHR FNDC9 ITGB6 DBX2 SLC7A4 THTPA PLA2G12B NUTM2D STMND1 PLD6 C9orf50 ZC3H12D CPO CABP7 VAX2
SLC2A5 TRIM50 CLEC4M S100Z CPSF4L TREH CPA2 TDRD10 SHISA8 AGXT2 OTC C8orf89 TEKT1 PCDHGB2 GAL3ST2 KCNN4 FNDC8 TNN P2RY13 SPO11 CLCA1 PASD1 SFTA2 KCNA2 NLRP3
IL17D SERPINB5 STOML3 FLNC DCST1 SMPD1 LKAAEAR1 FGF7 SPDEF GRM6 WFDC11 UPK1B CD22 ISLR2 MB CDCP2 IFITM10 ORM1 DMTN RHAG DCT RNF222 NCOA7 HHIPL2 NT5C1A
SLITRK6 ANKRD2 MAGEA12 ADAM21 LMX1A TMPRSS15 FAIM2 ARGFX CLUL1 DAND5 DIP2A TRIM2 COL12A1 TCP11L2 JAKMIP1 ACP7 ATXN10 SPMAP2L ICAM4 GNPDA1 ZBTB44 PI15 H2BC18 DENND5A CHST4
SCARB2 MARCHF3 TMC1 PARVG ZNF236 AMPH ANGPT1 CDC37L1 SGF29 TGIF1 SNAPC3 EIF4EBP2 OVGP1 FSBP SLC7A11 GRB7 LHFPL5 HIF1AN SSH2 ADAMTS13 PNISR ZRANB3 ANKRD61 MPHOSPH9 FOXJ1
CLCN1 CACNG2 NHLRC1 STOML1 CYTIP NPIPB7 TOR4A MYL12B SPOP NCMAP GATD1 KLF7 SLC25A24 PTPRT FOXN3 KIAA0825 CECR2 LRFN2 GINS2 COG2 TMEM268

Decreased expression (106):
- CCDC38 (coiled-coil domain containing 38)
- AGA-DT (AGA divergent transcript)
- KLHL34 (kelch like family member 34)
- SIX2 (SIX homeobox 2)
- NACA2 (nascent polypeptide associated complex subunit alpha 2)
- CYB5R1 (cytochrome b5 reductase 1)
- CHADL (chondroadherin like)
- GPR162 (G protein-coupled receptor 162)
- PRICKLE1 (prickle planar cell polarity protein 1)
- CX3CL1 (C-X3-C motif chemokine ligand 1)
- IER5L (immediate early response 5 like)
- ANKRD37 (ankyrin repeat domain 37)
- TECTA (tectorin alpha)
- ASPA (aspartoacylase)
- KCTD11 (potassium channel tetramerization domain containing 11)
- SPNS2 (SPNS lysolipid transporter 2, sphingosine-1-phosphate)
- CLCNKB (chloride voltage-gated channel Kb)
- RASSF9 (Ras association domain family member 9)
- TTLL10 (tubulin tyrosine ligase like 10)
- SP140 (SP140 nuclear body protein)
- TLR2 (toll like receptor 2)
- IL16 (interleukin 16)
- MMP21 (matrix metallopeptidase 21)
- PMP22 (peripheral myelin protein 22)
- ABTB1 (ankyrin repeat and BTB domain containing 1)
- TNFRSF19 (TNF receptor superfamily member 19)
- ZNF547 (zinc finger protein 547)
- IGSF22 (immunoglobulin superfamily member 22)
- SCNN1D (sodium channel epithelial 1 subunit delta)
- MFSD2B (MFSD2 lysolipid transporter B, sphingolipid)
- BCS1L (BCS1 ubiquinol-cytochrome c reductase complex chaperone)
- PPIE (peptidylprolyl isomerase E)
- POLD2 (DNA polymerase delta 2, accessory subunit)
- FECH (ferrochelatase)
- TTC31 (tetratricopeptide repeat domain 31)
- SNW1 (SNW domain containing 1)
- SLC18B1 (solute carrier family 18 member B1)
- CLDN6 (claudin 6)
- MAP2K6 (mitogen-activated protein kinase kinase 6)
- ADSL (adenylosuccinate lyase)
- JPH2 (junctophilin 2)
- ASIC1 (acid sensing ion channel subunit 1)
- PANX2 (pannexin 2)
- FBXO36 (F-box protein 36)
- LRRC39 (leucine rich repeat containing 39)
- GDI2 (GDP dissociation inhibitor 2)
- LDB3 (LIM domain binding 3)
- ZNG1F (Zn regulated GTPase metalloprotein activator 1F)
- EOLA1 (endothelium and lymphocyte associated ASCH domain 1)
- SCRN1 (secernin 1)
- FCHO1 (FCH and mu domain containing endocytic adaptor 1)
- IGF2BP3 (insulin like growth factor 2 mRNA binding protein 3)
- SRSF2 (serine and arginine rich splicing factor 2)
- COX17 (cytochrome c oxidase copper chaperone COX17)
- GATB (glutamyl-tRNA amidotransferase subunit B)
- SELENOM (selenoprotein M)
- ALAS1 (5'-aminolevulinate synthase 1)
- SNX18 (sorting nexin 18)
- DNAJC5 (DnaJ heat shock protein family (Hsp40) member C5)
- HSPB1 (heat shock protein family B (small) member 1)
- TIRAP (TIR domain containing adaptor protein)
- MAN2B2 (mannosidase alpha class 2B member 2)
- MRPS27 (mitochondrial ribosomal protein S27)
- SCUBE2 (signal peptide, CUB domain and EGF like domain containing 2)
- LYAR (Ly1 antibody reactive)
- MEGF11 (multiple EGF like domains 11)
- MAP7D3 (MAP7 domain containing 3)
- APOBEC3B (apolipoprotein B mRNA editing enzyme catalytic subunit 3B)
- VILL (villin like)
- MAGEL2 (MAGE family member L2)
- CD164L2 (CD164 molecule like 2)
- FBLN5 (fibulin 5)
- SACK1F (scaffolding CK1 anchoring protein F)
- HAUS4 (HAUS augmin like complex subunit 4)
- XNDC1N (XRCC1 N-terminal domain containing 1, N-terminal like)
- CLTA (clathrin light chain A)
- EIF5B (eukaryotic translation initiation factor 5B)
- TTC38 (tetratricopeptide repeat domain 38)
- NSUN5 (NOP2/Sun RNA methyltransferase 5)
- PIK3IP1 (phosphoinositide-3-kinase interacting protein 1)
- SPRYD7 (SPRY domain containing 7)
- THY1 (Thy-1 cell surface antigen)
- MEGF8 (multiple EGF like domains 8)
- NUP133 (nucleoporin 133)
- PCED1B (PC-esterase domain containing 1B)
- RFC2 (replication factor C subunit 2)
- POLR2J (RNA polymerase II subunit J)
- IRS4 (insulin receptor substrate 4)
- GRAMD4 (GRAM domain containing 4)
- DSCAML1 (DS cell adhesion molecule like 1)
- ASTE1 (asteroid structure-specific endonuclease 1)
- ZNF41 (zinc finger protein 41)
- GLS (glutaminase)
- TMEM167A (transmembrane protein 167A)
- C19orf18 (chromosome 19 open reading frame 18)
- RBAK (RB associated KRAB zinc finger)
- MLH1 (mutL homolog 1)
- COX18 (cytochrome c oxidase assembly factor COX18)
- AGTPBP1 (ATP/GTP binding carboxypeptidase 1)
- CAP1 (cyclase associated actin cytoskeleton regulatory protein 1)
- RBM47 (RNA binding motif protein 47)
- DCLRE1B (DNA cross-link repair 1B)
- C2orf15 (chromosome 2 open reading frame 15)
- CD81 (CD81 molecule)
- PAQR7 (progestin and adipoQ receptor family member 7)
- CA2 (carbonic anhydrase 2)
